Growth restrictive genes in primary Treg
Mus musculus, BioGRID ORCS

Cells: primary Treg (Regulatory T cell)
Setup: Timecourse, 6 Days
Phenotype: cell proliferation
Library: Brie (mouse) (CRISPRn, knockout, Cas9)
Format: Pool, positive selection
Genes scored: 19674
Analysis: MaGeCK
Hit criterion: Score.2 (p-Value) < 0.002 AND Score.3 (Log2FC) >= 0.65567
Study: Loo CS (2020), PMID 32640256

Hits (22):
- Trp53 (transformation related protein 53): MaGeCK Score 4.4e-07
- Rc3h1 (RING CCCH (C3H) domains 1): MaGeCK Score 7.06e-07
- Mxi1 (MAX interactor 1, dimerization protein): MaGeCK Score 1.27e-06
- Ints6 (integrator complex subunit 6): MaGeCK Score 1.49e-06
- Hrh3 (histamine receptor H3): MaGeCK Score 4.15e-06
- Zc3h12a (zinc finger CCCH type containing 12A): MaGeCK Score 8.81e-06
- Clca4b (chloride channel accessory 4B): MaGeCK Score 1.27e-05
- 4930567H17Rik (RIKEN cDNA 4930567H17 gene): MaGeCK Score 1.49e-05
- Socs1 (suppressor of cytokine signaling 1): MaGeCK Score 1.99e-05
- Smug1 (single-strand selective monofunctional uracil DNA glycosylase): MaGeCK Score 2.29e-05
- Samd1 (sterile alpha motif domain containing 1): MaGeCK Score 3.41e-05
- Slc7a8 (solute carrier family 7 (cationic amino acid transporter, y+ system), member 8): MaGeCK Score 4.01e-05
- Gcm2 (glial cells missing homolog 2): MaGeCK Score 4.25e-05
- 4930558K02Rik (RIKEN cDNA 4930558K02 gene): MaGeCK Score 6.16e-05
- Ms4a18 (membrane-spanning 4-domains, subfamily A, member 18): MaGeCK Score 6.39e-05
- Nras (Nras proto-oncogene, GTPase): MaGeCK Score 6.62e-05
- Galk2 (galactokinase 2): MaGeCK Score 7.52e-05
- Ndp (Norrie disease (pseudoglioma) (human)): MaGeCK Score 7.56e-05
- Acr (acrosin prepropeptide): MaGeCK Score 0.000103
- Mfap2 (microfibrillar-associated protein 2): MaGeCK Score 0.000106
- Kmt2d (lysine (K)-specific methyltransferase 2D): MaGeCK Score 0.000118
- Pde3b (phosphodiesterase 3B, cGMP-inhibited): MaGeCK Score 0.000119
